Gene set: Canagliflozin_A-427
Species: Homo sapiens
Database: Harmonizome dataset Tahoe Therapeutics Tahoe 100M Perturbation Atlas
Description: Canagliflozin perturbation in A-427 cell line (Tahoe Therapeutics)
Set type: drug perturbation
Association: gene-drug perturbation associations by differential expression of gene following drug perturbation
Measurement: gene expression by RNA-seq

Increased expression (100):
- PDE4D (phosphodiesterase 4D)
- ALDH1A1 (aldehyde dehydrogenase 1 family member A1)
- ITGB1 (integrin subunit beta 1)
- ANXA1 (annexin A1)
- HNRNPA2B1 (heterogeneous nuclear ribonucleoprotein A2/B1)
- KDM3A (lysine demethylase 3A)
- ERRFI1 (ERBB receptor feedback inhibitor 1)
- AREG (amphiregulin)
- SLC2A3 (solute carrier family 2 member 3)
- TMEM41B (transmembrane protein 41B)
- ECT2 (epithelial cell transforming 2)
- MED13L (mediator complex subunit 13L)
- BIRC2 (baculoviral IAP repeat containing 2)
- EGLN1 (egl-9 family hypoxia inducible factor 1)
- YBX3 (Y-box binding protein 3)
- MKI67 (marker of proliferation Ki-67)
- CXADR (CXADR cell adhesion molecule)
- PUM2 (pumilio RNA binding family member 2)
- TOP2A (DNA topoisomerase II alpha)
- NCAPD2 (non-SMC condensin I complex subunit D2)
- MARCHF6 (membrane associated ring-CH-type finger 6)
- CELF2 (CUGBP Elav-like family member 2)
- DCBLD2 (discoidin, CUB and LCCL domain containing 2)
- LMO7 (LIM domain 7)
- NUCKS1 (nuclear casein kinase and cyclin dependent kinase substrate 1)
- XPO1 (exportin 1)
- STARD4 (StAR related lipid transfer domain containing 4)
- EIF4A2 (eukaryotic translation initiation factor 4A2)
- ADGRG6 (adhesion G protein-coupled receptor G6)
- CDK17 (cyclin dependent kinase 17)
- CCNL1 (cyclin L1)
- CALM2 (calmodulin 2)
- TNPO1 (transportin 1)
- HNRNPA1 (heterogeneous nuclear ribonucleoprotein A1)
- SMURF2 (SMAD specific E3 ubiquitin protein ligase 2)
- RBM39 (RNA binding motif protein 39)
- PDE4B (phosphodiesterase 4B)
- ARL6IP1 (ARL6 interacting reticulophagy regulator 1)
- NEK7 (NIMA related kinase 7)
- NR5A2 (nuclear receptor subfamily 5 group A member 2)
- EIF4B (eukaryotic translation initiation factor 4B)
- SPAG9 (sperm associated antigen 9)
- CKAP5 (cytoskeleton associated protein 5)
- GASK1B (golgi associated kinase 1B)
- NDUFV2 (NADH:ubiquinone oxidoreductase core subunit V2)
- CNOT2 (CCR4-NOT transcription complex subunit 2)
- HNRNPH1 (heterogeneous nuclear ribonucleoprotein H1)
- ZNF217 (zinc finger protein 217)
- CPOX (coproporphyrinogen oxidase)
- SREK1 (splicing regulatory glutamic acid and lysine rich protein 1)
- CHD1 (chromodomain helicase DNA binding protein 1)
- DDX5 (DEAD-box helicase 5)
- CRISPLD1 (cysteine rich secretory protein LCCL domain containing 1)
- DST (dystonin)
- NCOR1 (nuclear receptor corepressor 1)
- PDK4 (pyruvate dehydrogenase kinase 4)
- H1-0 (H1.0 linker histone)
- CENPF (centromere protein F)
- NCEH1 (neutral cholesterol ester hydrolase 1)
- RAD21 (RAD21 cohesin complex component)
- NPM1 (nucleophosmin 1)
- PPP2R2A (protein phosphatase 2 regulatory subunit Balpha)
- ELF2 (E74 like ETS transcription factor 2)
- WDR43 (WD repeat domain 43)
- AXIN2 (axin 2)
- OXR1 (oxidation resistance 1)
- HNRNPU (heterogeneous nuclear ribonucleoprotein U)
- ADAM9 (ADAM metallopeptidase domain 9)
- MLLT10 (MLLT10 histone lysine methyltransferase DOT1L cofactor)
- MARS1 (methionyl-tRNA synthetase 1)
- NAMPT (nicotinamide phosphoribosyltransferase)
- USP9X (ubiquitin specific peptidase 9 X-linked)
- TPR (translocated promoter region, nuclear basket protein)
- NDC80 (NDC80 kinetochore complex component)
- MATR3 (matrin 3)
- QKI (QKI, KH domain containing RNA binding)
- AKT3 (AKT serine/threonine kinase 3)
- CEP192 (centrosomal protein 192)
- YWHAE (tyrosine 3-monooxygenase/tryptophan 5-monooxygenase activation protein epsilon)
- EEF1A1 (eukaryotic translation elongation factor 1 alpha 1)
- KIF5B (kinesin family member 5B)
- PDGFC (platelet derived growth factor C)
- SMCHD1 (structural maintenance of chromosomes flexible hinge domain containing 1)
- GNAI1 (G protein subunit alpha i1)
- RTN4 (reticulon 4)
- TPX2 (TPX2 microtubule nucleation factor)
- MAP3K2 (mitogen-activated protein kinase kinase kinase 2)
- HNRNPH3 (heterogeneous nuclear ribonucleoprotein H3)
- PPP3R1 (protein phosphatase 3 regulatory subunit B, alpha)
- CEP70 (centrosomal protein 70)
- KIF18B (kinesin family member 18B)
- MDM2 (MDM2 proto-oncogene)
- TRA2B (transformer 2 beta homolog)
- NIPBL (NIPBL cohesin loading factor)
- ELP2 (elongator acetyltransferase complex subunit 2)
- WAC (WW domain containing adaptor with coiled-coil)
- HMGB2 (high mobility group box 2)
- MPG (N-methylpurine DNA glycosylase)
- CAMTA1 (calmodulin binding transcription activator 1)
- VMP1 (vacuole membrane protein 1)

Decreased expression (100):
GAPDH VIM HSP90AA1 HSP90AB1 HMGA2 SCD ACTG1 RAB7A EHBP1 EGR1 SERPINB2 POTEF HMGA1 HSPD1 ERO1A SEMA3A P4HB ADIPOR2 TUBA1B INTS6 PABPC1 ZSWIM6 PFN1 PCDH7 SPDYA
RPS8 DPYD TAS2R14 IMMP2L MAP1LC3B LRRC23 BPTF EIF4G1 RPS6 LOC112694756 CCN2 SEMA3C RIMS2 BCHE TBCA RABGAP1L L3MBTL4 BABAM2 TPM4 DNAJA1 HLA-A LOC102724023 KDM4C PHLDA1 R3HDM2
CUX1 TPM3 MYADM CITED2 ACTR2 PRH1 PTPRD GOLGB1 AKAP12 BRD2 PACS1 MORF4L2 HERC4 VDAC1 MMP12 UAP1 PRDX1 ROBO2 C6orf62 TIMP2 RPS13 ASXL2 CAMK2D ZNF638 FGFR1
DKK1 MBD5 EIF4G3 RPL37A RACK1 HSPB1 CANX ZCCHC7 KCNQ5 EGFR ANKRD12 SON CCT6A SERTAD2 SLC7A11 RHOA MTHFD1L ARIH1 LRRTM4 S100A6 AGAP1 PPDPF SHC1 RPL35A PITPNC1
